Organism: Mus musculus
Source: Enrichr library TF Perturbations Followed by Expression
Set type: genes differentially expressed after knockdown, knockout, mutation or overexpression of the named gene
Resource: http://www.ncbi.nlm.nih.gov/geo/

Up-regulated or higher (335):
Aamp Aco2 ADSS Akirin2 Akr1a1 Aldh9a1 Aplnr Aplp2 Apoe Arf1 Arhgdia Arpc4 Arrdc3 Asah1 Asns Atp5f1a Atp5f1b Atp5f1d Atp5mc2 Atp5mc3 Atp5mk Atp6v0c Atp6v0d1 Atp6v0e Atp6v1f
Atraid Bambi Banf1 Bex2 Bex3 Bex4 Bsg Btf3 C12ORF57 Cachd1 Capn6 Capns1 Caprin1 Carm1 Cct5 Cct6a Cd151 Cd24a Cdc34 Cdc37 Cdk2ap1 Cdk4 Chchd1 Chmp4b Chsy1
Chtf8 Chtop Cited2 Cldn6 Cnih1 Cnot1 Cnpy2 Col18a1 Col2a1 Col4a1 Col4a2 Cops6 Coro1b Cox5a Cox6a1 Cox8a Cpne1 Cpsf1 Crabp1 Crabp2 Crtap Csnk2b Csrp1 Cst3 Cstf2t
Ctbp1 Ctnnb1 Ctsd Ctsl Cyb5a Cyb5r4 Cyth2 Dact1 Dbn1 Dctn2 Ddb1 Ddx39b Degs1 Dnpep Dpy30 Drap1 Dynlrb1 Echs1 Eef2 Eid1 Eif1b Eif3b Eif3d Eif3f Eif4a1
Eif4b Eif4ebp1 Eif6 Emb Emc10 Ero1a Fasn Fbln1 Fdps Fiz1 Fkbp1a Fkbp8 Flna Fn1 Fscn1 Fstl1 Fth1 Fus Fzd2 Fzr1 Gabarap Galk1 Gars1 Get3 Gga2
Glrx5 Glud1 Gnb2 Gng10 Gng5 Got1 Gpc3 Gpx1 Gpx3 Gpx4 Gsta4 Gstp1 H2ax Hdac1 Hexa Higd2a Hint1 Hmga2 Hnrnpf Hnrnpm Hsbp1 Hsd11b2 Hsp90ab1 Hspd1 Iars1
Id2 Ifitm1 Ifitm2 Igf2 Igfbp4 Ilk Ipo9 Iscu Isyna1 Itm2c Bri3 Jpt2 Kdm1a Lamp1 Laptm4a Ldb1 Ldha Lrp10 Lsm2 Lsm4 Maged1 Magoh Map7d1 Mapk3 Marcksl1 Mcm7
Mdk Mest Mlf2 Mogat2 Mogs Morf4l1 Mrfap1 Mrpl12 Msx1 MT2A Psap Mtch1 Naa10 Naca Nars1 Ndufa1 Ndufa7 Ndufb5 Ndufb9 Ndufv1 Nedd8 Nelfb Nherf1 Nhp2 Nop10 Nptn
Nt5dc2 Oaz1 Odc1 Ogt Ost4 Pabpc4 Pcbp1 Pcdhga10 Pfkl Pgam1 Pgam5 Pgls Phf10 Phf23 Phlda2 Phldb2 Phpt1 Pin1 Pkm Plin2 Polr2g Ppic Ppm1g Ppp1ca Ppp2r1a
Ppp4c Ppp4r1 Prdx6 Prelid1 Prkcsh Prpf8 Psat1 Psmb7 Psmd2 Psmd8 Ptbp1 Ptch1 Pxdn Rab11a Rab18 Rabac1 Rack1 Rbm3 Rbpms2 Rcor2 Rgl2 Rhoa Rnd2 Rnf145 Rpl10a
Rpl22 Rpl22l1 Rpl23a Rpl27a Rpl28 Rpl36 Rpl36al Rpl37a Rplp0 Rplp1 Rplp2 Rps10 Rps11 Rps14 Rps21 Rps23 Rps24 Rps27a Rps7 Rps8 Rtcb S100a11 Selenow Senp3 Septin9
Serpinh1 Sap130 Sf3b4 Sfrp2 Sh3bgrl3 Slc25a11 Slc25a3 Slc25a5 Slc38a4 Slc3a2 Smdt1 Snrnp27 Snrnp40 Snrpb Snx2 Snx3 Spcs1 Sqstm1 Srm Srrt Srsf2 Srsf5 Srsf9 Ssna1 Ssrp1
Stard8 Strn4 T Taf10 Tbrg1 Tceal8 Thap12 Timm17a Timm8b Tmem165 Tmem256 Tmem88 Tomm40 Tomm5 Tomm6 Tpi1 Trappc1 Trim28 Tsen34 Txndc5 Ube2d3 Ubxn1 Uqcrc1 Uqcrh Usp11
Usp5 Vasp Vcp Vim Vps35 Xpnpep1 Ykt6 Ywhaq

Down-regulated or lower (196):
Abi2, Actg1, Ajuba, Amotl2, Anp32b, Apcdd1, Aprt, Bcl2l11, Bex1, Bhlhb9, Bnip3, Bpnt2, Cacybp, Calm2, Capza1, Casp8ap2, Cbx3, Ccnd2, Ccng1, Ccnl1, Cct4, Cct7, Cdc20, Cdca8, Cdk1,
Chchd2, Cks2, Cldn12, Clk1, Cnbp, Dek, Dhx15, Dstn, Dusp6, Ect2, Eef1a1, Eef1d, Eif3e, Elovl5, Ep300, Exosc7, Fabp7, Fam162a, Fem1b, Fen1, Flrt3, Fnip2, Frem2, Gas2l3, Gja1,
Gmnn, Gnl3, Hadh, Hk2, Hmgb1, Hmgb2, Hmgb3, Hmgcs1, Hmgn3, Hnrnpa1, Hnrnpa2b1, Hnrnpa3, Hspa1b, Hspa5, Hspa8, Idi1, Impdh2, Insig1, Jarid2, Lamtor3, Lin28a, Lpar6, Lrrc40, Luc7l3, Malat1,
Manf, Mdh2, Mff, Mid1, Mir17hg, Mki67, Mrpl39, Mtm1, Myl12a, Nckap1, Ndufa13, Ndufv2, Nme2, Npm1, Nrep, Nsfl1c, Nucks1, Nudcd2, Nudt21, Otx2, Paip2, Pawr, Pbdc1, Pde3b, Pfdn6,
Pgk1, Phlda1, Plod2, Polr2m, Ppia, Ppp1cc, Psma5, Psma7, Psmb3, Psmb4, Psmb6, Psmc4, Psmc5, Psmd14, Ptges3, Ptma, Ptn, Pttg1, Rab5a, Rbmxl1, Rhoq, Rnps1, Rpl11, Rpl12, Rpl13,
Rpl13a, Rpl14, Rpl15, Rpl18, Rpl18a, Rpl19, Rpl26, Rpl27, Rpl3, Rpl35, Rpl35a, Rpl36a, Rpl38, Rpl4, Rpl6, Rpl7, Rpl7a, Rpl8, Rpl9, Rps15, Rps15a, Rps17, Rps25, Rps26, Rps27l,
RPS4XP3, Rpsa, Sap30, Serpine2, Set, Sh3bgrl, Shisa2, Sinhcaf, Slc2a1, Slc2a3, Smc4, Snai2, Snhg6, Snhg8, Snrpf, Acat2, Sod1, Sox11, Sox2, Sp1, Spcs3, Srp19, Srrm2, Srsf1, Srsf3,
Sulf2, Sumo1, Tagln, Tceal9, Tcp1, Tdg, Tjp1, Tmem230, Tmsb4x, Tpm1, Trim71, Tuba1a, Tubb2b, Tvp23b, U2af1, Ubc, Vbp1, Vdac1, Ybx1, Zmat3, Zwilch

Set: HOXB4 INDUCTION MOUSE GSE9044 CREEDSID GENE 165
Study: GSE9044
